# Paroxetine-104 mg/kg in Water-Rat-Heart-5d

Organism: Rattus norvegicus
Source: Enrichr library DrugMatrix
Set type: genes differentially expressed in rat or human cells and tissues after a compound
Resource: https://ntp.niehs.nih.gov/drugmatrix/

Up-regulated or higher (286):
P2rx5, Srsf5, Eif4a1, Ifrd1, Ermard, Ccni, Plk2, Mfn2, Sulf2, Zfp36l2, Prps1, Pde4dip, Cstb, Msl2, Nedd8, Klc1, Gstp1, Psmc1, Gdi2, Sdcbp, Srm, Swi5, Ogt, Canx, Snx33,
Plpp3, Fgl2, Smad5, Psma5, Sorbs2, Ifngr1, Acads, Pccb, Ackr3, Cryab, Eif5, Ldb3, Lamb2, Fzd5, Tcp11l2, Pklr, Selenow, Arhgap44, Furin, Npm1, Cox6a2, Bhlhe41, Mypn, Nnt, Rmnd5a,
C17h6orf62-ps1, Ivns1abp, Npepl1, Jade1, Sdhd, Pts, Lrrfip1, Rab11fip5, Wdr13, Mgp, Dars1, Ece1, Zfp536, Fbxo9, Retsat, Bag3, Ndfip1, Srsf11, Cltc, Lamp2, Echs1, Cidea, Mmp14, Tcp1, Acadvl,
Txnip, Cavin1, Srrm2, Uqcrc2, Dcn, Hspb7, Pdk4, Pde4b, Ppp3r1, Traf3ip3, Amfr, Nptxr, Ccng1, Hspb8, Ucp2, Decr1, Uba2, Ccl2, Gabarap, Use1, Tfam, Rack1, Scn7a, LOC690109, Cd63,
Clpx, Bri3, Csrp3, LOC100125365, Cbx7, Rbm3, Eif4g2, Irf2bpl, Tarbp2, Entrep1, G0s2, Acadm, Obscn, Usp14, Palm2akap2, Nek7, Cx3cl1, Slc4a3, Myh9, Stradb, Fam174a, Mlycd, Fth1, Ckm, Popdc2,
Map2k1, Klhl41, Nedd4, Ltap1, Fyttd1, Sptbn1, Ets2, Xirp1, Zfp36l1, Ppp1r18, Ugp2, Eif5b-ps1, Hnrnpk, Sec31a, Dlat, Mag, Hspa4, Nlgn2, Gja1, Ppfibp1, Hmox1, Penk, Tmod1, Hmgb1, Pdp1,
Arl6ip5, Rps15, Ube2b, Rbis, Ythdf3, Lmcd1, Ppp1cb, Egln1, Adprhl1, Abhd2, Sod2, Urod, Cd36, Pmpca, Ppp2r1b, Dennd2b, Acsl1, Pafah1b1, Tnni3, Eif2s1, Tmem50b, Ap2m1, Tyrobp, Tnfrsf12a, Puf60,
Psma1, Pfdn2, Ldha, Pgp, Hprt1, Clu, Rheb, Spcs3, Slc25a30, Pdk1, Nudt4, Atp5pb, Mfge8, Baiap2, Rab11a, Fitm2, Calm3, Man2c1, Acox1, Ccn2, Atp5mc2, Rpl10, Tmem82, Hmgn3, Ivd,
Sesn1, Parm1, Clk4, Hnrnpa1, Sert1, Dhrs7c, Usp28, Higd2a, Rpl10a, Hnrnpm, Wsb2, Dusp7, Alpk3, Ybx3, Lgals3, Cpt1a, Tmed2, Gpihbp1, Ndufv2, Slc2a4, Pfdn5, Sparc, Rras2, Itgav, Inha,
Psmd2, Tpt1, Pla2g4a, Qki, Ybx1, Cox5a, Jun, Sorbs1, Flna, Ppif, Glul, Nol3, Uqcrh, Psmc2, Faap24, Vdac3, Kmt2b, Rps8, Gadd45a, Pnrc2, Fhl1, Atp6v1f, Ciapin1, Nr1d2, Slain2,
Morc3, Calm2, Dek, Rab21, Suclg1, Nploc4, Ldhal1, Pkp2, Fcho2, Tsc22d1, Ppp2ca, P4hb, Stat3, Gda, Ddi2, Hmga2, Itgb1, G3bp2, Anxa1, Slc25a4, S100a4, Clic5, Dstn, Kank1, Rcan2,
Ibsp, Anxa5, Shank3, Cox7b, Tgoln2, Ppp1cc, Gpnmb, Rpl39, Trak2, Fabp2, Rpl6

Down-regulated or lower (314):
Abhd18, Abra, Acadl, Acat1, Acp6, Acta1, Acta2, Actn2, Adora3, Afg3l2, Akr1b1, Akt1, Akt2, Alas1, Alas2, Alkbh3, Anapc11, Anapc5, Ankmy2, Ankrd10, Apln, Apoo, Arf4, Arhgap21, Arid2,
Arl2bp, Atf3, Atp5f1a, Atp5f1c, Atp5f1d, Atp5mc3, Banf1, Bckdhb, Bmal1, Btbd1, Btg2, Bud31, Bzw2, C13h1orf115, C18h18orf32, C20h6orf136, C7h8orf82, Ca14, Cav1, Cavin3, Ccdc141, Ccdc167, Ccl6, Cd1d1, Cd74,
Cdc42, Cdc5l, Chchd3, Cisd3, Ckap5, Clic2, Cmbl, Coa5, Col4a5, Col5a1, Col6a3, Cops4, Cops6, Cops9, Copz2, Coq10a, Coq3, Cox10, Cox14, Cox7a2l, Cox8b, Cpt1b, Cs, Csde1, Cul3,
Cycs, Depp1, Dnajb9, Dnpep, Doc2g, Dpagt1, Dram2, Dync1li2, Dynll1, Dyrk2, Eln, Emc2, Enc1, Esd, Fads3, Fam162a, Fblim1, Fez2, Fh, Fos, Gars1, Glod5, Glrx3, Gnb1, Gpc1,
Gtf2h5, Hacd1, Hadh, Hbs1l, Hccs, Hcfc1r1, Hhatl, HIAT1, Hikeshi, Hk1, Hopx, Hspa5, Hspa8, Hspb3, Htra3, Hypk, Igfbp5, Immt, Irf7, Isyna1, Itgb1bp2, Kcna2, Kgd4, Pnp, Kmt5a,
Lamp1, Lamtor2, Laptm4b, Ldhb, Lgals1, Lgals3bp, Lias, Lix1l, Lman1, Lmod2, LOC120102456, Ltbp4, Macrod1, Marchf6, Mavs, Mcee, Mdh1, Med1, Med10, Micos10, Mmp15, Mpc1, Mrfap1, Mrpl11, Mrpl16,
Mrpl17, Mrpl28, Mrpl30, Mrpl41, Mrpl42, Mrpl43, Mrpl45, Mrps12, Mrps16, Mrps18b, Mrps23, Mrps25, Mrps28, Mrps30, Mrps33, Mrps35, Mrps7, Mrps9, Mtx2, Mxd4, Myadm, Mybpc3, Myl3, Nap1l4, Ndufa3,
Ndufa5, Ndufaf3, Ndufaf8, Ndufb11, Ndufb5, Ndufb7, Ndufb8, Ndufs7, Nfib, Nme2, Nptn, Nrep, Ola1, Osbpl9, Oxa1l, Pabir1, Pacc1, Pacsin2, Park7, Pcbp1, Pcca, Pcsk6, Pde6d, Pdlim1, Pdlim3,
Pecr, Perp, Pfdn1, Pgam1, Pgap4, Pgap6, Phb2, Pitpnb, Pkdcc, Pkig, Plbd1, Plekhf1, Plpp7, Pmvk, Pnrc1, Ppp1r14c, Ppp1r3c, Ppp2cb, Prdx1, Prph, Prr14, Psma4, Psmb10, Psmb7, Psmd4,
Ptp4a3, Ptpn11, Pyroxd2, Rarres2, Rbbp7, Rbpms2, RGD1561117, Rnase4, Rnf10, Rnf7, Rpl12, Rpl23, Rpl29, Rpl32, Rpl35a, Rps10, Rps11, Rps17, Rps19, Rps20, Rps3a, Rrad, Rrp7a, Rsad2, Rtl8a,
Samm50, Schip1, Scp2, Sdhb, Serf2, Serpinh1, Sh3bgr, Slc25a3, Slc35f5, Slc38a2, Slc4a1ap, Sln, Smim3, Smpd1, Smtn, Snrnp27, Snw1, Sparcl1, Spink8, St3gal6, Stard7, Stmn1, Dst, Tagln2, Tbca,
Tcf4, Tfrc, Tigar, Timm10, Timp4, Tle5, Tmcc2, Tmem126a, Tmem14c, Tmem256, Tmem38a, Tmem41a, Tnfaip1, Tnni3k, Tns1, Tomm22, Tppp3, Trap1, Trim35, Trim63, Tsc22d4, Tspan3, Tubb4b, Tubb5, Txlnb,
Txn1, Ube2l6, Unc119, Uqcc2, Urm1, Usf2, Usp18, Usp5, Vegfa, Vim, Wbp1l, Wdr1, Wdr83os, Ywhah
